STK25 knockdown 96h A549
Homo sapiens, Enrichr library L1000 Kinase and GPCR Perturbations

Set type: genes differentially expressed after knockdown, knockout, mutation or overexpression of the named gene
Resource: https://clue.io/

Up-regulated or higher (300):
ZNF484, OR2F1, OR3A2, TEX12, OR1D2, PIWIL1, NEU2, PCDHGC3, KDM5B, TMC7, MYO1B, CALCR, OTOF, OCLM, ZNF225, ASIC1, ZNF177, CNTN5, SUGP1, GPR162, FOXE1, NRXN3, TSPAN9, PDE6C, ATP2B3,
MIP, ZFTRAF1, MSI1, CADM4, HMHB1, CNGB1, ALKBH4, RAB9BP1, CNGA3, KLHL35, NPR2, NIPAL3, CPLX2, LAMB4, CERK, OR3A1, SCARB1, MIA2, EXOC7, OR2J2, AKIRIN2-AS1, GPX5, FAT1, P2RX3, TBKBP1,
UNC93A, REXO4, KIF25-AS1, CDK5R2, MAPK8IP2, GSC2, GRM8, WSCD2, KRTAP9-9, RNLS, C2orf72, PCDH11Y, GRIA1, MAGEB4, GJA9, ZNF41, OR2W1, ELAVL2, MGC4859, PTH, ZFR2, LOC257152, MYL9, HSF2BP, TRPM3,
PGK2, LINC02249, CHST8, CATR1, SPATA31C2, RARS2, CYP2U1, H2AC15, BCO1, TMSB10, RPS24, SNRPN, FLJ11710, MYT1, C3orf36, SOX2, CCDC85C, DNAH2, KCNA10, MYO9A, SIGLEC8, OR2J3, MAPK4, ARL4D, MTMR7,
LPCAT3, SPAM1, SNTG2, SCAND2P, SLC4A5, USP49, ADPGK, EPHA5, ASIC3, DPF3, GRIK4, THPO, DRD3, SCRN3, ESS2, CDH8, SCAI, SIRT4, BAZ2B, ANKRD34C, TIMP1, PDIA2, RIC3, CROCCP3, PAX7,
MIR622, FAM168A, CEP104, LATS1, CUL7, PCDH11X, TRGV5, LOC100130354, MAGI1, GHSR, UNC5C, POFUT2, TMEM8B, BPNT1, NTN3, SLC2A11, SLC25A42, CACNA1G, PAX4, ANKRD36BP2, SCAPER, TMEM120B, ZNF80, PDE3A, SLIT1,
KIR2DS4, CTIF, TTTY2, ABCA11P, FAM13C, LOC100294145, OR2B2, ALX3, CPLANE1, SRF, NDUFAF5, PDX1, SPATA31F2P, IFNA8, MAP3K9, AAK1, AGAP2, GAS8-AS1, TRPC5, TEX15, SORCS3, PRPS1L1, PKDREJ, BCL2, CAMK2B,
CXXC4, SLC15A1, GP5, BAIAP2L2, TAS2R8, TAS2R7, AFDN-DT, ZNF613, PIWIL2, MMP26, KCNK10, RAD52, ABCC10, ADAM23, SMPD1, PCDHA6, MLEC, AFAP1, ARPIN, GDAP1L1, SHANK2, HOXA3, RANBP3, ZNF407, DCLK2,
RAD21L1, TNNI3K, ZNF157, TUT4, EPS15L1, FKRP, ANKRD7, JAK3, UBE2Q1, PDC, ADAM3A, TLL2, KRTAP4-7, PCYT1B, NPBWR2, TSBP1, NRXN2, WRNIP1, SEZ6L, ZNF512B, MAU2, IGSF9B, OPRD1, ADGRV1, LDHC,
LINC00837, KIAA0408, PLA2R1, KLRA1P, TBX1, ACOXL, DLX4, CRX, CA10, SIK2, LRRC61, CHRNB4, ACVR1B, MCFD2, DNAJC4, TLL1, GPR45, RUFY3, CYLC1, MCF2, GRK4, TMEM59L, SCN1A, LOC100130741, MKRN3,
ZBTB7A, IFNA6, MAGEB3, CHPF2, GPR135, ANAPC13, VHL, GRM1, IRGQ, ARMCX4, RBMY2FP, ZNF576, GLRA1, IQSEC2, BAG5, RNF32, NAT8B, MLL4, IL26, NPVF, GABRG3, PURG, DDX4, VPS9D1, NHLH2,
SCIN, ZNF135, GYPE, FBXO4, PEX5L, HES2, MC3R, LINC01963, POU6F2, TAS2R9, RPS15, ASMT, CDC42BPA, CARD14, RGP1, GNAO1, PCBP3, LOC100093698, PRKAA2, APC2, AANAT, GRIK1, VENTXP1, SMARCA4, URB1

Down-regulated or lower (300):
CD68, RPS23, SFI1, RPL36A, PRRX2, EFCAB11, RANGAP1, LOC100287483, PLCB2, NCAPH2, DELE1, BNIP1, HOXC11, RRAGA, RPS6KA6, CEP152, PEX5, GP9, CCDC57, GPR50, DGKE, DCLRE1B, DNAJC8, SIGLEC7, GLE1,
YIF1B, CHRNE, DYRK1A, YY2, ATAD5, RECQL5, ZSCAN12, RPS14, CENPS, LOC80054, IFT46, STK25, THOC5, MAPK8IP1, COX10, CYP2A7P1, CENPA, SMC4, ANGPT4, TFIP11, KIF24, MTMR8, ING1, SLC5A5, PAK4,
CNDP2, ZC3H7B, BICDL1, ZNF639, IRS4, HTR4, UBE2D4, HTR6, MYO9B, CDCA8, TOP3A, MRPL41, CENPO, DKFZP434A062, NFKB2, SCLY, DYM, DSCC1, GON4L, HTR5A, EMILIN2, RAD54L, INCENP, JPT2, HIVEP3,
IL23A, COQ7, ARMH3, ATXN2L, GRIN1, UBE2B, E2F1, PBRM1, RPL39, LOXL3, PDK3, CENPI, FAM111A, S100A5, DRP2, APBA1, API5, FAM120C, IGHA1, LHX5, FAM114A2, ZNF35, TFDP3, GABPB1, C1orf174,
H1-5, CCDC30, PDE11A, TEX13B, PDCL, CLDN11, SEC24D, RPS4X, CRACDL, PKD2L2, HMMR, TRAF1, DGKQ, GTSE1, SH2D3C, ERH, BTBD7, FBXO40, PRAMEF11, FER1L4, RPS6, NOCT, GJA1, P2RX7, SNX6,
PRR34, PSMB6, DNPEP, NFKBIB, H2BC14, HJURP, TULP1, BUB3, DMC1, GDAP2, EBNA1BP2, IKBKB, PRKAR2A, TNFRSF9, KIF4A, LRRC75B, CEP97, DVL2, VPS50, ZNF460, MADCAM1, TIMELESS, PITX3, FAM86C1P, SSX5,
IL17RC, POM121, PAPPA2, KRT84, WDHD1, PKMYT1, TCOF1, PREX2, DNAJC16, PPP1R7, ZNF473, OSGIN2, HTR1D, TAF5, P2RX2, BIRC5, PRICKLE3, DARS2, G3BP1, SLC66A3, PSME2, LIMK1, ZNF24, ULK4, LMX1B,
ARHGAP11A, SBNO1, HYDIN, FGF16, INPP5B, RPSA, OPRL1, TMEM97, DTX2P1-UPK3BP1-PMS2P11, NUDC, LMTK2, BRCA1, SENP5, CSNK1A1, CENPN, TBL1Y, ZNF280B, KCNIP2, MTHFR, NME1, EWSR1, BUB1, OR10C1, MRPS16, ZNF335,
CACTIN, GPT, LILRB1, IRF5, TPSG1, SMAD9, LILRA1, IKBKG, SEMA6B, MED7, ENOX2, RBM19, CRYBB3, CEP135, SYNGR4, KIF18A, FOXN2, UGDH, GSN-AS1, RPL30, PLK4, KCNH4, MTERF1, STAB2, VAC14,
RPS2P45, RPS3A, RANBP1, KIF2C, WRAP53, DRD2, H4C13, MTA2, SUV39H2, INO80D, FOXL1, CR1, RPS12, CGGBP1, KCNC3, KCNN1, RPL7, OR2H2, KCNJ4, BTN2A3P, MTNR1B, TRIM17, C1orf159, NPC1, TNIP3,
SPAG5, CCHCR1, RGS14, HIF1A, SQSTM1, DOK3, RPS20, DAZAP1, SOX14, CCDC15, LBX1, AURKA, RENBP, RPS27, RPL27, ART1, RXRB, PRKAG2, STARD8, CYP3A43, CHRNA2, DOC2B, VCPIP1, IL17A, PIK3R5,
CNOT9, PSMC3IP, SPG21, NCAPG, KRT33A, KLK15, DLGAP2, MAP7D3, AARS1, ERCC6L, FAM204A, NBN, FANCA, BMP3, MKRN2, ATF6B, UBE2C, LOC100506571, RAD51B, RTEL1, HPF1, CDC25C, DRD1, RAD51, MAP3K10
